Organism: Homo sapiens
Source: Harmonizome dataset LINCS L1000 CMAP Chemical Perturbation Consensus Signatures
Set type: small molecule perturbation
Association: gene-small molecule associations by differential expression of gene following small molecule perturbation
Measurement: gene expression by L1000 assay

Increased expression (202):
HMGN1, DHX32, RRAGA, GABRB1, TJP1, PDE8B, TUT4, NCAPD2, GPSM3, HDAC2, RPN2, EIF4H, NAXD, C22orf46P, USP16, MACROH2A1, FARP1, ASPH, PPP4R3A, REPIN1, RPS6KB1, KIF5B, TFDP1, GART, MPHOSPH6,
WDR55, TPP2, KCNN3, ATP4B, ANP32A, SLC29A1, PIEZO1, CCT8, COPA, CD101, GGA2, RAC2, KCNN2, ZNF74, DMXL2, GTF2A2, PTPRJ, MELK, RXRA, SON, CTLA4, HDHD5, TCERG1, CCT2, TCF12,
GGA3, YBX3, CSGALNACT1, SMC4, CD59, DGCR11, ATP5PF, COTL1, CAPN7, KANK2, CEBPD, KIDINS220, PRMT2, GSE1, TMOD3, GPR37, SLC20A2, RPE, EIF6, POLDIP3, TMEM248, LPXN, NOTCH4, CRCP, LRRC14,
TACR2, DAP3, PUM1, LRRC1, KLRG1, FUT9, ABCA1, MBD4, YWHAQ, TNRC6B, SRRM1, HNRNPF, RAB25, AP3B1, ZNF239, SPDL1, DLG3, TCF20, SIRAL2, G6PC2, NBPF10, TEX2, UBE2G1, PCBP2, GRAMD1B,
SRSF10, MCM3AP-AS1, TOX3, KTN1, COX8A, MAPK8, COMT, UFC1, ANKRD17, ENTREP3, FOXE3, LYST, MYO10, SDCBP, YBX1, DDX46, PEG3, ZNF227, METAP2, ATP1B1, NEU3, GNAS, RPL21, IGFBP3, DSCR4,
NPHP4, PCID2, EEF1AKMT3, PRDX3, SLC25A5, RNPEP, H1-6, RAB3GAP1, BECN1, ZKSCAN3, TPD52L1, RASA1, ZNF207, TOP1, CATSPERB, CBLIF, ZBED4, PILRB, PLA2G5, SH3BGRL, ACTR3B, MARCHF7, ANXA1, OAT, NFYA,
PRCP, SLC35E2B, NUP205, CREBZF, HIRA, ZHX3, SLC25A6, KDM5B, WASHC5, EIF3D, CA9, UPF3A, DENND4C, DNMT1, PEX1, RBM47, ROCK1, PCNT, TESMIN, KCNQ1, SLC2A11, SRSF1, GPHN, PLEKHB1, CERS2,
PTAFR, MATR3, IRS2, RAD23B, CAPRIN1, PNMA8A, GLIPR1, CTSB, CD27, UBE2Q1, LRRC59, KAT2A, WASF2, SNX27, ZNF280A, PPIA, RPS4X, GABBR1, RUBCNL, CD82, UBE2H, UCP1, MAPRE1, DKK3, TSPOAP1,
NPEPPS, PDE4B

Decreased expression (189):
NUP93, MCUR1, ANPEP, UPK3A, EPYC, P3H4, RDH14, RUNX1, FANCA, VEGFD, ACKR3, GNA15, TNNT3, ZBTB24, APOLD1, AREL1, EBNA1BP2, SEC24C, NAT1, GOLT1B, NAA10, ICAM5, SULT1C2, LIFR, MMP2,
BIN3, FKBP1B, TEX264, ACADL, IGF1, IFI35, MRPL52, NR2C1, NDUFS6, CSF3, MFAP4, TEC, NOS2, LAGE3, PPEF1, TFPT, CCN4, S1PR2, OR10H1, ACOT8, TNFAIP6, FARS2, ADAMTS5, VSX1, NAT8B,
SLC68A1, ADIRF, LRRC20, KLHDC4, NPHS1, GPC3, KCNK15, LAMC3, PCK1, NNMT, HOXD1, PTPN6, FAM3A, SYNPO2L, DRICH1, NR4A1, LSM5, OLFML1, DNPEP, TMUB2, MBD1, RETREG2, HOXD3, APOA1, WNT11,
SRD5A3, PRPH2, SPINT1, DCN, PDE1A, SGPL1, BABAM2, ABHD2, FBLN2, RLN2, SLC10A3, CACNA1S, NEUROG3, LYPD1, ADH5, DNASE1L1, BST2, APOB, SLC25A16, FBXO2, RHOQ, INSL6, SLC12A7, PDGFRL, ELF4,
INSL3, IL32, TOMM34, SLC1A7, WDR41, MYLK3, CH25H, EGR1, LAMC2, SLC16A8, BATF3, PSMC3IP, PTGER4, FBXO22, TAOK1, HIF1AN, GLB1, SCNN1A, OBP2A, RNF25, ANGEL2, KCNB2, TUBA8, PTGDS, TPM3,
BLK, USP46, NT5M, SF3A3, DCUN1D1, HMGCL, ICAM2, SEM1, MYH7, HBQ1, SLC48A1, PSMB10, MCMBP, CXCL14, CRYBB3, AMBP, TNFSF4, ZNF695, AOC1, PDCD2, C22orf31, CRABP1, SCN1B, TNFSF14, CCDC25,
RBFOX1, GNAT1, SELE, NEUROD4, VPREB1, DYNC1LI1, SERPINC1, SCNN1D, ABCA5, ECHS1, AGMAT, PTPRA, F10, LRRC17, AMPH, MGMT, FSCN2, KCNJ9, HTR1B, SYCP1, RPH3A, FBLN1, RAI2, SAR1A, MTHFD2,
IL33R, ZMAT4, TMEM140, H1-5, CLIC5, MAPK8IP1, KANK3, ATOX1, HMGCS2, HMCES, PAOX, MYL2, CLDN3, DACT1

Set: BRD-K03141963
